Organism: Homo sapiens
Source: CM4AI KOLF21J CRISPRi Gene Perturbation Atlas, Harmonizome

Up-regulated genes (244):
ACTL10, ACTR5, AHSG, ALDH1A1, ALLC, ALOX15B, ANGPTL3, ANGPTL8, ANKRD55, ANKRD63, APOD, AQP6, ARHGAP26, ARL13A, ASB5, ATOH8, AZIN2, BHMT, BRINP2, C1orf162, C1QL2, C5AR2, C5orf34, C7orf57, CALHM5,
CATIP, CATSPERD, CCDC126, CCDC185, CD226, CD48, CEACAM8, CFAP73, CHAT, CHCHD5, CHIT1, CHRFAM7A, CHRM4, CHST10, CLDN16, CLEC4G, CLNK, CNDP1, CNGB1, COL6A5, COX7A1, CPZ, CRYAA, CSF2RB, CSNK2B,
CTSB, CTXND1, CXCR6, CYP4F12, DBH, DCST1, DDX43, DEFB124, DLK1, DMP1, DQX1, DRC1, DRC5, DSC2, DTX3, EIF1B, ENO4, FAM209B, FAM240A, FBXW10B, FMO2, FMO3, FOSB, FOXN4, GABRR3,
GALNT10, GBA3, GBP4, GDF10, GFRAL, GGACT, GJB5, GLB1L, GOLGA6L4, GOLGA8M, GPR149, GPR150, GPR21, GPX4, GRAP2, GUCY1A1, GYS2, H1-8, H2BK1, H3-5, HAS3, HES4, HTR1B, IL11, IL1R1,
IL9R, IMPG2, INCA1, IRX5, ISL2, IZUMO4, KCNJ5, KCNK4, KLF4, KLHL6, KLRF1, LGSN, LMX1A, LOC114841035, LOC124900192, LOC124903233, LPAR5, LRP11, LURAP1L, LY96, LYZ, MANSC1, MAP3K19, MAPK7, MIOX,
MLANA, MRC1, MS4A6E, MTX3, MYO16, NABP1, NCR1, NISCH, NLRP11, NPIPA2, OIT3, OLIG3, OR6B1, OR7A17, OXGR1, PADI1, PCDHB14, PCDHB9, PCDHGB3, PCP2, PDE1B, PDK4, PDYN, PEAR1, PGM5,
PGP, PHLDA1, PIAS1, PIGT, PIH1D2, PLA2G4E, PLEKHN1, PLGLB2, POU3F2, PPBP, PPIF, PRPF4, PSD2, PTCHD1, PTGDS, PTGIR, PTH1R, PTP4A1, RAB40AL, RABEP1, RFX6, RIMBP3C, RIPK2, ROBO4, RPL13A,
RPL15, RPL4, SAA2, SAPCD1, SCARA5, SERPINC1, SERTAD2, SFXN3, SGCA, SHH, SLC17A3, SLC2A2, SLC2A3, SLC46A3, SMIM29, SMPX, SOCS1, SPAG8, SPDEF, SPHKAP, SRMS, STEEP1, SUMO4, SYCP2, TAS2R13,
TBATA, TBC1D15, TBX15, TBX5, TCEA3, TCEANC2, TDO2, THTPA, TIGIT, TM4SF1, TMEM225B, TMEM89, TMEM9B, TMOD4, TNFRSF19, TNS4, TRIM73, TRIM74, TSHZ1, TSPO2, TTC29, TUBGCP4, UBE2QL1, UBE2U, UBQLNL,
USP50, USP6NL, UTS2, UTS2R, VSIR, VTN, VWA3B, VWF, WDR64, WIPF3, WNT2, XDH, YWHAE, ZBTB3, ZG16B, ZNF140, ZNF467, ZNF556, ZNF98

Silenced gene: PABPC1L2A
